Organism: Homo sapiens
Source: Harmonizome dataset Carcinogenome Chemical Perturbation Carcinogenicity Signatures
Set type: small molecule perturbation
Association: gene-small molecule perturbation associations by differential expression of gene following small molecule perturbation
Measurement: gene expression by L1000 assay

Increased expression (20):
INPP4B, RPP38, CLPX, E2F2, PPP1R13B, LOC122526780, H2BC12, HLA-DMA, CIAO3, NR1H2, PPARG, GPATCH8, FOXJ3, ADRB2, CDC45, GATA3, PACSIN3, RRS1, MEST, NUDT9

Decreased expression (22):
- ZNF586 (zinc finger protein 586)
- MAPK13 (mitogen-activated protein kinase 13)
- CDKN1B (cyclin dependent kinase inhibitor 1B)
- PCNA (proliferating cell nuclear antigen)
- IARS2 (isoleucyl-tRNA synthetase 2, mitochondrial)
- CSK (C-terminal Src kinase)
- CASP7 (caspase 7)
- ISOC1 (isochorismatase domain containing 1)
- VAT1 (vesicle amine transport 1)
- ADI1 (acireductone dioxygenase 1)
- HERPUD1 (homocysteine inducible ER protein with ubiquitin like domain 1)
- KDM3A (lysine demethylase 3A)
- TWF2 (twinfilin actin binding protein 2)
- SLC7A5 (solute carrier family 7 member 5)
- CCNB2 (cyclin B2)
- CCDC86 (coiled-coil domain containing 86)
- DERA (deoxyribose-phosphate aldolase)
- RAI14 (retinoic acid induced 14)
- LYPLA1 (lysophospholipase 1)
- PPOX (protoporphyrinogen oxidase)
- PHACTR4 (phosphatase and actin regulator 4)
- GNAS (GNAS complex locus)

Gene set: CRCGN009_HEPG2_24H:P17
spironolactone 1.29 um perturbation at 24 h in HEPG2 (Carcinogenome)
